Gene set: LJP006 HA1E 24H-PHA-793887-3.33
Species: Homo sapiens
Database: Enrichr library LINCS L1000 Chem Pert
Set type: genes differentially expressed after treatment with a drug or compound
Resource: https://clue.io/

Up-regulated or higher (64):
- A2M (alpha-2-macroglobulin)
- ADAT1 (adenosine deaminase tRNA specific 1)
- AKR1B10 (aldo-keto reductase family 1 member B10)
- CAMK2N1 (calcium/calmodulin dependent protein kinase II inhibitor 1)
- CCNA1 (cyclin A1)
- CES2 (carboxylesterase 2)
- CIAO3 (cytosolic iron-sulfur assembly component 3)
- CLCA1 (chloride channel accessory 1)
- CXCL14 (C-X-C motif chemokine ligand 14)
- CYP3A5 (cytochrome P450 family 3 subfamily A member 5)
- EDEM1 (ER degradation enhancing alpha-mannosidase like protein 1)
- FCGBP (Fc gamma binding protein)
- FUCA1 (alpha-L-fucosidase 1)
- GALNT12 (polypeptide N-acetylgalactosaminyltransferase 12)
- H1-2 (H1.2 linker histone, cluster member)
- H2AC6 (H2A clustered histone 6)
- H2BC12 (H2B clustered histone 12)
- H2BC12L (H2B clustered histone 12 like)
- H2BC5 (H2B clustered histone 5)
- H2BC6 (H2B clustered histone 6)
- H2BC7 (H2B clustered histone 7)
- H3C10 (H3 clustered histone 10)
- HPGD (15-hydroxyprostaglandin dehydrogenase)
- HSPA1A (heat shock protein family A (Hsp70) member 1A)
- HSPB8 (heat shock protein family B (small) member 8)
- IKZF1 (IKAROS family zinc finger 1)
- IL13RA2 (interleukin 13 receptor subunit alpha 2)
- IL1R2 (interleukin 1 receptor type 2)
- ITFG1 (integrin alpha FG-GAP repeat containing 1)
- ITGA3 (integrin subunit alpha 3)
- ITGA6 (integrin subunit alpha 6)
- ITPR3 (inositol 1,4,5-trisphosphate receptor type 3)
- KLHL21 (kelch like family member 21)
- KRT20 (keratin 20)
- LGALS4 (galectin 4)
- LPCAT4 (lysophosphatidylcholine acyltransferase 4)
- MAST2 (microtubule associated serine/threonine kinase 2)
- MIA (MIA SH3 domain containing)
- NMU (neuromedin U)
- PLA2G4A (phospholipase A2 group IVA)
- PTN (pleiotrophin)
- RGS5 (regulator of G protein signaling 5)
- S100A7 (S100 calcium binding protein A7)
- S100A8 (S100 calcium binding protein A8)
- S100A9 (S100 calcium binding protein A9)
- SAT1 (spermidine/spermine N1-acetyltransferase 1)
- SATB1 (SATB homeobox 1)
- SEL1L3 (SEL1L family member 3)
- SESN1 (sestrin 1)
- SLC46A3 (solute carrier family 46 member 3)
- SPARCL1 (SPARC like 1)
- SPINT2 (serine peptidase inhibitor, Kunitz type 2)
- SQOR (sulfide quinone oxidoreductase)
- SRGN (serglycin)
- STOM (stomatin)
- STX3 (syntaxin 3)
- SYNM (synemin)
- TGFA (transforming growth factor alpha)
- TIAM1 (TIAM Rac1 associated GEF 1)
- TMEM176B (transmembrane protein 176B)
- TP53I3 (tumor protein p53 inducible protein 3)
- TPD52 (tumor protein D52)
- TSPAN4 (tetraspanin 4)
- VNN1 (vanin 1)

Down-regulated or lower (76):
- ADGRG1 (adhesion G protein-coupled receptor G1)
- AMIGO2 (adhesion molecule with Ig like domain 2)
- ASNS (asparagine synthetase (glutamine-hydrolyzing))
- AUTS2 (activator of transcription and developmental regulator AUTS2)
- AZGP1 (alpha-2-glycoprotein 1, zinc-binding)
- BIRC5 (baculoviral IAP repeat containing 5)
- CADM1 (cell adhesion molecule 1)
- CCL2 (C-C motif chemokine ligand 2)
- CFLAR (CASP8 and FADD like apoptosis regulator)
- CHMP4A (charged multivesicular body protein 4A)
- CILP (cartilage intermediate layer protein)
- COL1A1 (collagen type I alpha 1 chain)
- COL5A1 (collagen type V alpha 1 chain)
- CYCS (cytochrome c, somatic)
- CYTH1 (cytohesin 1)
- DLC1 (DLC1 Rho GTPase activating protein)
- DPT (dermatopontin)
- EGR1 (early growth response 1)
- EIF4A1 (eukaryotic translation initiation factor 4A1)
- ENC1 (ectodermal-neural cortex 1)
- FN1 (fibronectin 1)
- GANAB (glucosidase II alpha subunit)
- GATA2 (GATA binding protein 2)
- GREM1 (gremlin 1, DAN family BMP antagonist)
- GUCY1A1 (guanylate cyclase 1 soluble subunit alpha 1)
- GUCY1B1 (guanylate cyclase 1 soluble subunit beta 1)
- HAS2 (hyaluronan synthase 2)
- HBD (hemoglobin subunit delta)
- HMGCS1 (3-hydroxy-3-methylglutaryl-CoA synthase 1)
- ICAM1 (intercellular adhesion molecule 1)
- IL6 (interleukin 6)
- INSIG1 (insulin induced gene 1)
- KCNE4 (potassium voltage-gated channel subfamily E regulatory subunit 4)
- LDLR (low density lipoprotein receptor)
- LMCD1 (LIM and cysteine rich domains 1)
- LOX (lysyl oxidase)
- LRIG1 (leucine rich repeats and immunoglobulin like domains 1)
- LTF (lactotransferrin)
- MAFB (MAF bZIP transcription factor B)
- MEIS1 (Meis homeobox 1)
- MEIS2 (Meis homeobox 2)
- MFAP5 (microfibril associated protein 5)
- MOK (MOK protein kinase)
- MYC (MYC proto-oncogene, bHLH transcription factor)
- NAP1L1 (nucleosome assembly protein 1 like 1)
- NFKBIA (NFKB inhibitor alpha)
- NKX3-1 (NK3 homeobox 1)
- NRP1 (neuropilin 1)
- NT5DC2 (5'-nucleotidase domain containing 2)
- PHLDA1 (pleckstrin homology like domain family A member 1)
- PLAU (plasminogen activator, urokinase)
- PLK2 (polo like kinase 2)
- PTP4A2 (protein tyrosine phosphatase 4A2)
- PYCR1 (pyrroline-5-carboxylate reductase 1)
- RHOB (ras homolog family member B)
- RHOBTB3 (Rho related BTB domain containing 3)
- RIOX2 (ribosomal oxygenase 2)
- RIPK2 (receptor interacting serine/threonine kinase 2)
- SERPINE1 (serpin family E member 1)
- SLC16A7 (solute carrier family 16 member 7)
- SLC39A6 (solute carrier family 39 member 6)
- SMC4 (structural maintenance of chromosomes 4)
- SQLE (squalene epoxidase)
- STC2 (stanniocalcin 2)
- TACSTD2 (tumor associated calcium signal transducer 2)
- TGFBI (transforming growth factor beta induced)
- THBS1 (thrombospondin 1)
- THY1 (Thy-1 cell surface antigen)
- TMSB15A (thymosin beta 15A)
- TNFAIP2 (TNF alpha induced protein 2)
- VCAN (versican)
- VTCN1 (V-set domain containing T cell activation inhibitor 1)
- WNT5A (Wnt family member 5A)
- WT1 (WT1 transcription factor)
- XBP1 (X-box binding protein 1)
- ZFP36L1 (ZFP36 like 1 zinc finger CCCH-type)
